Organism: Homo sapiens
Source: Enrichr library L1000 Kinase and GPCR Perturbations
Set type: genes differentially expressed after knockdown, knockout, mutation or overexpression of the named gene
Resource: https://clue.io/

Up-regulated or higher (300):
ABCB11, ADAM30, ADAMTS13, AFAP1, AFDN, AIRE, AMELY, ANKRD26, ARL15, ARSD, ASIC3, ATF7, AVPR1B, B3GALT1, BAZ2B, BCL7B, BCORL1, BMP8B, BOK, BRD7P3, BRSK2, C13ORF41, C5AR2, C8A, CABP1,
CABP2, CACNA1E, CACNA1G, CACNA1I, CBX2, CCDC57, CCDC82, CDC42EP2, CDKL5, CDX1, CDX2, CFAP298, CFAP74, CFTR, CHRNE, CLCN1, CLDN11, CLK3, CLP1, CNGB3, CNTN5, COL11A2, COL19A1, COTL1, CROCC,
CRX, CRYBA2, CSF2, CTIF, CYLC1, DAB1, DCAF4, DCAF7, DHX58, DLEC1, DLX6, DNAH9, DNAJC28, DOP1A, DPP3, DRD3, DRD4, DUSP21, EIF2AK1, EIF3F, ELF4, ETV3, EXOC7, EXTL1, EYA3,
FAH, FBXL14, FBXO22, FCN2, FETUB, FLJ13224, FN3K, FOXA2, FOXE3, FRMD1, GABARAPL3, GABRB2, GABRG3, GAS8-AS1, GDF11, GDF5, GDNF, GFRA2, GLCE, GLI1, GLRA1, GLRA2, GML, GNAT1, GOLGA8G,
GOLIM4, GPATCH4, GPR162, GPR45, GPR50, GPR75, GRIP1, GRK1, GRM7, GUCY2C, H4C13, HCN2, HERC2P3, HEYL, HMGN5, HR44, HSF2BP, HUNK, HUWE1, HYAL3, HYDIN, IFNA16, IFNA6, IFNB1, IGH,
IL21, IL2RA, IQSEC2, IQSEC3, JAK3, KCNA1, KCNA2, KCNB1, KCNC1, KCNC2, KCNIP2, KDM2A, KDM4A, KIAA1661, KLHL25, KLK15, KPNA6, KRT19P2, KRT37, KRT38, LARGE1, LDAF1, LHCGR, LILRA1, LIM2,
LINC00474, LINC01558, LINC03124, LOC100130331, LOC100130741, LOC100131825, LOC100294145, LOC100507164, LOC400084, LOC441601, LPAL2, LPCAT4, LRP6, LY6G6D, LYPLA2, MAPK11, MASP2, MAST2, MKRN7P, MSH3, MSL3, MTMR8, MYF5, NENF, NEU2,
NFE2L2, NIN, NME1, NOX1, NPHP1, NPR2, NTN3, OBP2A, ONECUT2, OPRD1, OR12D2, OR1F2P, OR2F1, OR2H2, OR7A10, OR7C1, OTOF, OTUD7B, P2RX6, PBOV1, PDE1C, PDE6B, PDPK1, PLAGL2, PMS2P4,
POU3F1, POU3F3, PPARD, PPIG, PPP4R2, PRDM9, PREX2, PRKAR1B, PRKCG, PRKCQ, PROC, PTCH2, PTGER3, PTPN21, PTPRJ, RAB40B, RARB, RASSF8, RBBP6, RBMXL2, RBPJL, RFPL1S, RGS9, RHO, RNF2,
RNF40, ROCK1, RPA4, RPL23AP53, RPS24, RPS6KA6, RUNX2, SAFB2, SCIN, SCN2B, SCNN1G, SEMA4G, SGK2, SIGLEC8, SIRPB1, SLC18A3, SLC19A4P, SLC25A42, SLC35D1, SLC8A1, SMARCC2, SOX14, SP3P, SPATA6L, SPR,
SRF, ST8SIA2, STAM2, STK38, SYNGR4, SYT12, TACR1, TACR3, TBC1D29P, TBC1D2B, TBC1D30, TBX1, TBX10, TCAF1, TCP10L3, TEX11, TF, TGFBRAP1, TGOLN2, TIPARP, TLL2, TLR4, TMEM238L, TNFRSF25, TNPO2,
TNR, TOR1B, TP53AIP1, TRAV8-3, TRBV10-2, TRGV5, TRIM26, TRIM46, TRIM62, TRPC7, TSPY1, TTLL4, URB1, USH1C, USP5, VSX1, WNT6, ZBTB40, ZFR2, ZFTRAF1, ZMYM6, ZNF124, ZNF235, ZNF3, ZNF79

Down-regulated or lower (300):
AARS1, ABCA7, ABCC8, ABCC9, ABHD8, ACAP2, ACTR1A, ACYP1, ADAM5, ADGRE3, ADGRE5, ADGRG3, AGRP, AKAP6, ALLC, ARFRP1, ARHGEF16, ARMH3, ASB4, ATP11A, ATP6V0A1, ATP6V0A2, ATP6V0C, ATXN3, BAIAP3,
BEAN1, BICDL1, BLVRA, BMAL1, BRAF, C19orf73, C1orf159, C1orf174, C1orf35, C3orf36, CACTIN, CATSPERB, CCDC134, CCL13, CD209, CD44, CDKN2D, CEACAM3, CEP135, CEP72, CGGBP1, CHMP1A, CHRNA2, CHRNB4, CINP,
COLQ, CRHR2, CSNK1A1, CYTH4, DCAF15, DCAF17, DCTN2, DDX19A, DDX28, DHPS, DNAJA3, DOHH, DPM2, DRG2, DUS2, EDDM3B, EIF5A2, ELL, EMC3, EPB41L5, EPM2A, ERI2, ETV2, EXD2, F2RL3,
FAM13C, FAM204A, FAM215A, FAM3A, FAM76A, FANCA, FBXL15, FBXO4, FBXW4, FCER2, FCGR1A, FFAR2, FGF6, FKBP15, FLJ20712, FOXN1, FOXN2, FOXRED2, FRAS1, FZR1, GBF1, GCM1, GDF15, GEMIN7, GFM1,
GJB1, GNAT3, GPR107, GPR135, GTF3C5, GUCA1A, GUCA1B, H1-10, HEMK1, HMG20B, HROB, ID2B, IGHA1, IL33R, INCENP, ING4, INKA2, INPP5B, INSL6, IP6K1, JPH3, KAZALD1, KDM4D, KIR2DL1, KLF12,
KLHL22, KLK13, KRT36, LGALS13, LILRA6, LILRB3, LIN7B, LINC01711, LMTK2, LOC100287483, LRRN2, LZTR1, MAGEB4, MBD3, MCPH1, MED16, MFAP1, MIA2, MIF, MIPEP, MOCOS, MOS, MPP2, MSH6, MSX2,
MYT1L, NAGLU, NCAPH2, NCLN, NCR1, NECAB3, NECTIN1, NFKB2, NFKBIB, NFX1, NLRX1, NOCT, NR2F6, NR6A1, NUBP2, OAZ1, OPN1SW, OPRM1, OR10C1, OR11A1, OR2F2, OR2J3, PADI4, PANK3, PARD6B,
PBRM1, PCDHA2, PCDHB17P, PCDHB8, PCYT1A, PDPR, PELI2, PEX16, PGP, PIGL, PIGO, PIN1P1, PITPNM3, PKD2L1, PKMYT1, PLA2G6, POLL, POLRMT, POMT2, POPDC2, POU3F4, PPP2R3B, PPP5C, PRO2964, PRY,
PYHIN1, R3HDM4, RADX, RANBP1, RANBP10, RAX, RFC1, RFXAP, RGR, RHBDD3, RHOT2, RNF121, RNF126, RNGTT, ROS1, RPL7, RPS12, RPS14, RPS29, RPS2P45, RPS6KB2, RPSA, RREB1, SBNO2, SDF2L1,
SEC14L3, SFI1, SGTA, SH3GL1, SHOX, SIGLEC5, SIGLEC7, SIRT6, SLC12A4, SLC2A4, SLC35F6, SLC39A9, SLC6A11, SLC6A20, SLCO5A1, SOX1, SOX30, SPPL2B, SPSB3, STK11, STX17, TAB1, TADA2A, TAFAZZIN, TBL3,
TCP10L, TDRKH, THAP9, THOC5, TIGD6, TLE6, TMEM115, TMEM161A, TMEM208, TNK2, TOP3A, TOP3B, TP63, TPSD1, TRAF2, TRAIP, TRMT44, TSPO2, TSR3, TUBA8, TXNRD2, UGGT2, ULBP1, UNKL, USP22,
VAC14, VN1R1, WDR25, WDR44, XAB2, XPO4, YIPF2, YIPF6, YTHDC2, ZCCHC4, ZFP37, ZFPL1, ZFYVE16, ZMYM5, ZNF174, ZNF205-AS1, ZNF221, ZNF234, ZNF24, ZNF287, ZNF442, ZNF468, ZNF576, ZNF821, ZSCAN32

Set: GPR65 knockdown 96h A549
